# Bendamustine_NCI-H2030

Organism: Homo sapiens
Source: Harmonizome dataset Tahoe Therapeutics Tahoe 100M Perturbation Atlas
Set type: drug perturbation
Association: gene-drug perturbation associations by differential expression of gene following drug perturbation
Measurement: gene expression by RNA-seq

Bendamustine perturbation in NCI-H2030 cell line (Tahoe Therapeutics)

Increased expression (100):
- POTEF (POTE ankyrin domain family member F)
- FTH1 (ferritin heavy chain 1)
- HSP90AA1 (heat shock protein 90 alpha family class A member 1)
- HSP90AB1 (heat shock protein 90 alpha family class B member 1)
- TOP2A (DNA topoisomerase II alpha)
- KTN1 (kinectin 1)
- NQO1 (NAD(P)H quinone dehydrogenase 1)
- PCBP2 (poly(rC) binding protein 2)
- AKAP12 (A-kinase anchoring protein 12)
- STC1 (stanniocalcin 1)
- PDIA6 (protein disulfide isomerase family A member 6)
- ENO1 (enolase 1)
- MSN (moesin)
- TPM3 (tropomyosin 3)
- SPTBN1 (spectrin beta, non-erythrocytic 1)
- HSPA8 (heat shock protein family A (Hsp70) member 8)
- RRM2 (ribonucleotide reductase regulatory subunit M2)
- MYH9 (myosin heavy chain 9)
- TPM4 (tropomyosin 4)
- FLNB (filamin B)
- APLP2 (amyloid beta precursor like protein 2)
- HSPD1 (heat shock protein family D (Hsp60) member 1)
- RPL3 (ribosomal protein L3)
- HDGF (heparin binding growth factor)
- MYOF (myoferlin)
- GDI2 (GDP dissociation inhibitor 2)
- MUSK (muscle associated receptor tyrosine kinase)
- FGB (fibrinogen beta chain)
- NPM1 (nucleophosmin 1)
- EZR (ezrin)
- CENPF (centromere protein F)
- ZBTB20 (zinc finger and BTB domain containing 20)
- LDHB (lactate dehydrogenase B)
- ERRFI1 (ERBB receptor feedback inhibitor 1)
- NDRG1 (N-myc downstream regulated 1)
- SFPQ (splicing factor proline and glutamine rich)
- SYNE2 (spectrin repeat containing nuclear envelope protein 2)
- PRPF40A (pre-mRNA processing factor 40A)
- DYNC1H1 (dynein cytoplasmic 1 heavy chain 1)
- EGFR (epidermal growth factor receptor)
- CMIP (c-Maf inducing protein)
- ITGA6 (integrin subunit alpha 6)
- MTHFD2 (methylenetetrahydrofolate dehydrogenase (NADP+ dependent) 2, methenyltetrahydrofolate cyclohydrolase)
- SEPTIN9 (septin 9)
- GBE1 (1,4-alpha-glucan branching enzyme 1)
- IFIT2 (interferon induced protein with tetratricopeptide repeats 2)
- SERINC3 (serine incorporator 3)
- ANP32E (acidic nuclear phosphoprotein 32 family member E)
- BNIP3L (BCL2 interacting protein 3 like)
- MCL1 (MCL1 apoptosis regulator, BCL2 family member)
- CBX3 (chromobox 3)
- PAIP1 (poly(A) binding protein interacting protein 1)
- SPTAN1 (spectrin alpha, non-erythrocytic 1)
- HNRNPDL (heterogeneous nuclear ribonucleoprotein D like)
- COPA (coat protein complex I subunit alpha)
- EIF4G1 (eukaryotic translation initiation factor 4 gamma 1)
- PSMA7 (proteasome 20S subunit alpha 7)
- CTSL (cathepsin L)
- ANGPTL4 (angiopoietin like 4)
- MATR3 (matrin 3)
- DNAJC5 (DnaJ heat shock protein family (Hsp40) member C5)
- THBS1 (thrombospondin 1)
- CUX1 (cut like homeobox 1)
- NUCKS1 (nuclear casein kinase and cyclin dependent kinase substrate 1)
- RPS18 (ribosomal protein S18)
- SH3KBP1 (SH3 domain containing kinase binding protein 1)
- PA2G4 (proliferation-associated 2G4)
- ASAP2 (ArfGAP with SH3 domain, ankyrin repeat and PH domain 2)
- PTGES3 (prostaglandin E synthase 3)
- MLEC (malectin)
- ASTN2 (astrotactin 2)
- CALM1 (calmodulin 1)
- KCNMA1 (potassium calcium-activated channel subfamily M alpha 1)
- KIF5B (kinesin family member 5B)
- DOCK5 (dedicator of cytokinesis 5)
- NCEH1 (neutral cholesterol ester hydrolase 1)
- RCOR1 (REST corepressor 1)
- IDS (iduronate 2-sulfatase)
- SUPT16H (SPT16 homolog, facilitates chromatin remodeling subunit)
- PHLDB2 (pleckstrin homology like domain family B member 2)
- PYGL (glycogen phosphorylase L)
- LDHA (lactate dehydrogenase A)
- CCT4 (chaperonin containing TCP1 subunit 4)
- UBC (ubiquitin C)
- SET (SET nuclear proto-oncogene)
- VIM (vimentin)
- ZNF609 (zinc finger protein 609)
- FGFR2 (fibroblast growth factor receptor 2)
- LAMC2 (laminin subunit gamma 2)
- NUMB (NUMB endocytic adaptor protein)
- EHBP1 (EH domain binding protein 1)
- CCT5 (chaperonin containing TCP1 subunit 5)
- NCOR2 (nuclear receptor corepressor 2)
- BZW1 (basic leucine zipper and W2 domains 1)
- AATF (apoptosis antagonizing transcription factor)
- DHRS7 (dehydrogenase/reductase 7)
- OASL (2'-5'-oligoadenylate synthetase like)
- EEF1A1 (eukaryotic translation elongation factor 1 alpha 1)
- UBE2V2 (ubiquitin conjugating enzyme E2 V2)
- CDCP1 (CUB domain containing protein 1)

Decreased expression (100):
MT2A TMSB10 TFPI2 GAPDH TM4SF1 EIF1 PDE4D MKLN1 ZFAND3 IER3 GRAMD1B RBM39 FTL ZNF292 CXCL8 HSPA5 TXNRD1 RPL26 RPL19 WDR43 RPS21 RPL4 BHLHE40 RAB1A APP
NEDD4L AP2B1 RPL23 PARD3 DENND4A RPS8 OLA1 USP3 RPL30 SEMA3C RPLP1 RERE FUS PLOD2 WTAP RPS19 RPL7 RICTOR FBXO11 IGF2 PTK2 DSCAM SEMA3A TPT1 BTBD7
KHDC4 ABI1 BICC1 RPL36 NOP58 SLC38A1 DDX5 WWOX YBX3 CAVIN1 HNRNPH1 CYP1B1 RPS12 KLF6 QKI RPL13A CYRIB RPL5 RASAL2 MYL12B SLC38A2 RPS5 CRIM1 UBR5 RPS27A
TAF1D RPS24 RPL35A ARID1B ANXA2 ARHGEF12 NFAT5 EIF3H SERF2 RPS29 KMT2E PPP2R2A ANKRD28 RPL34 RAD21 RPL37A PSMC6 HIF1A NAMPT ELL2 YWHAE MARCHF6 RPL36AL GNB1 SRSF7
